Set: CPTP
Species: Homo sapiens
Database: Harmonizome dataset CM4AI KOLF21J CRISPRi Gene Perturbation Atlas
Description: ceramide-1-phosphate transfer protein (NCBI Entrez Gene Database, 80772)
Set type: gene perturbation
Association: gene-gene perturbation associations by differential expression of gene A following perturbation of gene B
Measurement: gene expression by RNA-seq

Increased expression (245):
SLC22A16, KLK8, B3GALT2, ABCA9, GRIK2, BEST2, FAM163A, DNAH8, BLNK, ATP2B2, ADRB2, IGFBP3, NUTM2G, SLC46A3, SLC8A3, FAM78A, INHBC, SLC17A8, INSL3, MPL, ZNG1F, TMC8, TBATA, CCDC78, CDH17,
C16orf86, GNRH1, ENTPD3, ARHGAP24, TNFSF15, NXPH4, CELF3, SLC5A8, FGF22, FER1L6, CRYAB, ENPP6, CYP26A1, ZACN, MYBPHL, NECAB2, FGF20, PPBP, DCAF4L1, MILR1, SHCBP1L, MID2, ARSF, SUSD2, WDR5B,
TNS4, ARRDC2, DLX4, TNFSF13, CCDC38, GABRA1, SYCP3, NPIPA5, SSTR1, COL15A1, GNG13, NUDT18, SLC25A45, IFI6, CD68, AKAP5, SYT15B, STX11, C9orf43, ANO3, FOXC2, MYPN, DOK7, TSPAN8, PCP4L1,
SCPPPQ1, VSIG1, STMN4, ALX1, GREP1, PEAK3, H1-8, DEFB131B, RNF227, MATCAP2, ACP3, NECTIN4, ELFN1, GBP5, ABCA8, DYNAP, HNF1B, FCGR2A, DAO, FAM43B, VSX2, ITK, LTBP2, CFAP99, OR2A5,
DNAI2, ARHGDIB, CYP3A7, CXCL17, ASIC3, ASIC4, LRRC71, PGA5, RGS22, FAM186A, CREB3L3, RUNX3, OVOL3, ZIC4, P2RY8, TNR, APOH, NPIPB15, ITGBL1, FNDC1, KCNK3, ABCG8, LCT, CEBPA, CDC20B,
DES, NBPF8, IP6K3, USP17L2, EPX, POU3F2, STMND1, NTSR1, IER5L, PRSS53, HSPB2, SMYD1, AMIGO1, C11orf96, NT5DC4, PDCD1LG2, QRFP, CSF1R, C11orf42, LAMB4, MAP1A, LIF, EIF4E1B, RIPPLY2, HLA-DQA1,
DCDC2B, DPRX, CPSF4L, ANKRD63, HTR1E, PEBP4, TRIM50, ENTPD2, DRD3, KLK11, ART1, GPBAR1, IFI27, CSNK2A3, TAS2R19, HTR4, GABRG1, HEPACAM, POPDC2, PITX2, LPA, TMEM132C, NRGN, VWC2L, SPAG8,
GALNT9, CACNA2D4, TMEM184A, DDX53, WFDC10A, KCNH4, SLC28A1, AREG, PODN, C10orf90, IRX4, PRDM16, CLASP2, ALOX12B, LOC107985101, TOB1, CFAP410, TSPAN10, PRORP, RPL13A, DACH2, ANKRD9, ADIPOR1, LIN28B, TBCA,
CMPK2, KCTD19, MROH7, GJB7, ACVR1C, DUSP28, STX5, ATG4A, RNF26, EPHA6, NDUFAF6, PER3, RIC1, ALDH1L1, VENTX, OR4D1, CCDC184, C5orf63, KBTBD11, HTRA3, MOXD1, SF3B6, EXOC2, ATP6V1G2, FBP2,
HMG20A, BZW1, EEF1B2, HSDL2, WDR35, TMF1, RTF1, ZNF236, NCEH1, SMOX, SOX5, SLC29A4, RRS1, DNAJC19, CENATAC, CCDC28A, ZMYM1, FAM3C, HNRNPLL, PRMT2IP

Decreased expression (89):
- GPA33 (glycoprotein A33)
- CNKSR1 (connector enhancer of kinase suppressor of Ras 1)
- ZNF343 (zinc finger protein 343)
- GRHL1 (grainyhead like transcription factor 1)
- ZBTB47 (zinc finger and BTB domain containing 47)
- PAQR8 (progestin and adipoQ receptor family member 8)
- ZNF774 (zinc finger protein 774)
- ANXA1 (annexin A1)
- AGT (angiotensinogen)
- NR1I2 (nuclear receptor subfamily 1 group I member 2)
- CCDC159 (coiled-coil domain containing 159)
- MMRN2 (multimerin 2)
- SPDYE12 (speedy/RINGO cell cycle regulator family member E12)
- CFAP53 (cilia and flagella associated protein 53)
- ARHGEF25 (Rho guanine nucleotide exchange factor 25)
- FAM3B (FAM3 metabolism regulating signaling molecule B)
- TPRKB (TP53RK binding protein)
- SIX1 (SIX homeobox 1)
- DNAJC5G (DnaJ heat shock protein family (Hsp40) member C5 gamma)
- LRRC55 (leucine rich repeat containing 55)
- OPLAH (5-oxoprolinase, ATP-hydrolysing)
- NLRP2 (NLR family pyrin domain containing 2)
- EMILIN3 (elastin microfibril interfacer 3)
- BHLHE41 (basic helix-loop-helix family member e41)
- TOMM20L (translocase of outer mitochondrial membrane 20 like)
- INSM1 (INSM transcriptional repressor 1)
- LHX8 (LIM homeobox 8)
- GTF2IRD2 (GTF2I repeat domain containing 2)
- HPSE (heparanase)
- RIN1 (Ras and Rab interactor 1)
- UCMA (upper zone of growth plate and cartilage matrix associated)
- IL11 (interleukin 11)
- OR2F1 (olfactory receptor family 2 subfamily F member 1)
- POU2F3 (POU class 2 homeobox 3)
- LRRC39 (leucine rich repeat containing 39)
- COLEC11 (collectin subfamily member 11)
- ZNF101 (zinc finger protein 101)
- SLC35C1 (solute carrier family 35 member C1)
- ASTE1 (asteroid structure-specific endonuclease 1)
- TBL2 (transducin beta like 2)
- DDX46 (DEAD-box helicase 46)
- SRPK2 (SRSF protein kinase 2)
- OS9 (OS9 endoplasmic reticulum lectin)
- PDLIM3 (PDZ and LIM domain 3)
- SLIT1 (slit guidance ligand 1)
- VILL (villin like)
- TNXB (tenascin XB)
- GINS1 (GINS complex subunit 1)
- TCERG1 (transcription elongation regulator 1)
- CSRNP3 (cysteine and serine rich nuclear protein 3)
- POLR2E (RNA polymerase II, I and III subunit E)
- DLL1 (delta like canonical Notch ligand 1)
- ANAPC7 (anaphase promoting complex subunit 7)
- NAA50 (N-alpha-acetyltransferase 50, NatE catalytic subunit)
- ZNF853 (zinc finger protein 853)
- NUP62 (nucleoporin 62)
- FOS (Fos proto-oncogene, AP-1 transcription factor subunit)
- ZCWPW1 (zinc finger CW-type and PWWP domain containing 1)
- C3orf62 (chromosome 3 open reading frame 62)
- BABAM2 (BRISC and BRCA1 A complex member 2)
- IVNS1ABP (influenza virus NS1A binding protein)
- RPL36AL (ribosomal protein L36a like)
- MEDAG (mesenteric estrogen dependent adipogenesis)
- SLC22A2 (solute carrier family 22 member 2)
- SLC39A3 (solute carrier family 39 member 3)
- FOXP4 (forkhead box P4)
- TAB1 (TGF-beta activated kinase 1 (MAP3K7) binding protein 1)
- PABPC5 (poly(A) binding protein cytoplasmic 5)
- KCNJ3 (potassium inwardly rectifying channel subfamily J member 3)
- PANK2 (pantothenate kinase 2)
- FRS2 (fibroblast growth factor receptor substrate 2)
- SPIB (Spi-B transcription factor)
- KATNIP (katanin interacting protein)
- MAN1A2 (mannosidase alpha class 1A member 2)
- EIF2B1 (eukaryotic translation initiation factor 2B subunit alpha)
- UTRN (utrophin)
- PBRM1 (polybromo 1)
- TAS2R4 (taste 2 receptor member 4)
- FAM117A (family with sequence similarity 117 member A)
- TMEM179B (transmembrane protein 179B)
- UBE2B (ubiquitin conjugating enzyme E2 B)
- DNAAF5 (dynein axonemal assembly factor 5)
- LCK (LCK proto-oncogene, Src family tyrosine kinase)
- BAIAP2L1 (BAR/IMD domain containing adaptor protein 2 like 1)
- ZFYVE27 (zinc finger FYVE-type containing 27)
- GPAA1 (glycosylphosphatidylinositol anchor attachment 1)
- SRRM2 (serine/arginine repetitive matrix 2)
- TBC1D5 (TBC1 domain family member 5)
- CRYBG3 (crystallin beta-gamma domain containing 3)
